CPC012 HT29 6H-BRD-K68202742 (trichostatin a)-10.0
Homo sapiens, Enrichr library LINCS L1000 Chem Pert

Set type: genes differentially expressed after treatment with a drug or compound
Resource: https://clue.io/

Up-regulated or higher (78):
- APOE (apolipoprotein E)
- IKBKB (inhibitor of nuclear factor kappa B kinase subunit beta)
- PROS1 (protein S)
- JMJD7 (jumonji domain containing 7)
- EPS8L1 (EPS8 signaling adaptor L1)
- ETV2 (ETS variant transcription factor 2)
- SDHAF3 (succinate dehydrogenase complex assembly factor 3)
- BAX (BCL2 associated X, apoptosis regulator)
- IGHM (immunoglobulin heavy constant mu)
- PLS1 (plastin 1)
- IRS1 (insulin receptor substrate 1)
- GK (glycerol kinase)
- PTMA (prothymosin alpha)
- GNG12 (G protein subunit gamma 12)
- DECR2 (2,4-dienoyl-CoA reductase 2)
- KYAT3 (kynurenine aminotransferase 3)
- TRIM2 (tripartite motif containing 2)
- CCDC144A (coiled-coil domain containing 144A)
- APBB2 (amyloid beta precursor protein binding family B member 2)
- DMAC2 (distal membrane arm assembly component 2)
- GTF2H3 (general transcription factor IIH subunit 3)
- ACKR4 (atypical chemokine receptor 4)
- PAGR1 (PAXIP1 associated glutamate rich protein 1)
- AGRN (agrin)
- ACSF2 (acyl-CoA synthetase family member 2)
- ITFG1 (integrin alpha FG-GAP repeat containing 1)
- ELK1 (ETS transcription factor ELK1)
- CCNA1 (cyclin A1)
- P4HA2 (prolyl 4-hydroxylase subunit alpha 2)
- DST (dystonin)
- PTBP2 (polypyrimidine tract binding protein 2)
- ARID1A (AT-rich interaction domain 1A)
- ADH5 (alcohol dehydrogenase 5 (class III), chi polypeptide)
- DDX27 (DEAD-box helicase 27)
- HSPH1 (heat shock protein family H (Hsp110) member 1)
- CCND2 (cyclin D2)
- NFIB (nuclear factor I B)
- BAP1 (BRCA1 associated deubiquitinase 1)
- CDO1 (cysteine dioxygenase type 1)
- IGFBP1 (insulin like growth factor binding protein 1)
- GNAI3 (G protein subunit alpha i3)
- BIRC2 (baculoviral IAP repeat containing 2)
- DNASE1L3 (deoxyribonuclease 1L3)
- MPIG6B (megakaryocyte and platelet inhibitory receptor G6b)
- ACADL (acyl-CoA dehydrogenase long chain)
- ARHGDIA (Rho GDP dissociation inhibitor alpha)
- CELSR3 (cadherin EGF LAG seven-pass G-type receptor 3)
- CRH (corticotropin releasing hormone)
- EDEM3 (ER degradation enhancing alpha-mannosidase like protein 3)
- CCKBR (cholecystokinin B receptor)
- PTPRC (protein tyrosine phosphatase receptor type C)
- VCAM1 (vascular cell adhesion molecule 1)
- COL1A1 (collagen type I alpha 1 chain)
- ALAS1 (5'-aminolevulinate synthase 1)
- DR1 (down-regulator of transcription 1)
- MELK (maternal embryonic leucine zipper kinase)
- TJP1 (tight junction protein 1)
- BCL7C (BAF chromatin remodeling complex subunit BCL7C)
- GADD45A (growth arrest and DNA damage inducible alpha)
- ATP6V0A2 (ATPase H+ transporting V0 subunit a2)
- AKR1C2 (aldo-keto reductase family 1 member C2)
- CD7 (CD7 molecule)
- CYP51A1 (cytochrome P450 family 51 subfamily A member 1)
- HAB1
- NPY (neuropeptide Y)
- APAF1 (apoptotic peptidase activating factor 1)
- CEP72 (centrosomal protein 72)
- ATF5 (activating transcription factor 5)
- ZNF586 (zinc finger protein 586)
- MAP3K4 (mitogen-activated protein kinase kinase kinase 4)
- HMOX2 (heme oxygenase 2)
- CCR1 (C-C motif chemokine receptor 1)
- GHR (growth hormone receptor)
- ZNF593 (zinc finger protein 593)
- RETREG2 (reticulophagy regulator family member 2)
- VWA7 (von Willebrand factor A domain containing 7)
- PPP2R5D (protein phosphatase 2 regulatory subunit B'delta)
- ATAD2 (ATPase family AAA domain containing 2)

Down-regulated or lower (58):
ABHD17A, AKR1C1, AKR7A3, ARHGAP25, B3GALT1, BBIP1, BEX4, CADM4, CASP3, CD6, CDC42EP2, CEP43, CEP57, CHL1, CISD1, CLDN7, CMKLR1, COA1, CRB1, CTRB2, DAXX, DMAC2L, DPH5, ELAVL1, FAM149B1,
FKBP1A, GAS2, GORASP2, GYS1, H3C8, HILPDA, HINT1, IFNA2, IFNGR1, JPT2, KCND3, LRRC15, METRN, MNAT1, MYO1F, NUS1P3, PCM1, PIGV, PRDX6, PRR15L, PSMD10, PUM2, RAB3GAP1, RFC2, RPN1,
SH3BP5, SLC25A46, SMNDC1, STAT5B, TMCO1, TNPO2, TSPAN3, ZNF232
